Organism: Homo sapiens
Source: Enrichr library LINCS L1000 Chem Pert
Set type: genes differentially expressed after treatment with a drug or compound
Resource: https://clue.io/

Up-regulated or higher (78):
ACOT9, ADAM18, ADRB3, AK2, APLNR, APOE, ARG2, ARL4A, ARL4C, ARL6IP4, ASGR1, AURKA, C11orf71, C6orf47, C6orf62, CCDC59, CDC45, CHKA, CIAO3, CLN5, COLQ, CYP2A7, DDB2, DDIT4, DHRS12,
ECD, ECH1, EFCAB11, EGFR, EGR4, ELAC2, ELK1, ENC1, EPAS1, EPS8, FAM163A, FBXL6, GCFC2, GNA15, GOLGB1, HADHB, HBS1L, HROB, HSPH1, IGHM, ITGB3, ITGB4, KCNJ12, KCNK1, KIF5C,
LDLR, MELK, MIF, NOSIP, NPBWR2, NR0B1, NR0B2, OXA1L, PLCB3, PMP22, PMPCA, PNLIPRP2, PPIG, PRB1, PRCP, RARB, RPN1, RSU1, SHB, SLC25A4, ST3GAL6, TASL, TLCD3A, TUBB6, ZNF287,
ZSCAN5A, ZSWIM1, ZWINT

Down-regulated or lower (51):
ACTL7A, AKT1, ANGPT2, ANK1, AOX1, ARHGAP28, BAHCC1, BBIP1, BLTP1, BRD3OS, CALU, CASKIN2, CCHCR1, CDKN2D, CEP57, CNOT7, COPS2, CYP3A4, DDX31, DEFB1, DUS4L, EBP, ERGIC3, EYA2, GABBR2,
GRB10, HUS1, IGHM, JUN, KBTBD2, KIF14, LRRC14, NALF2, NOX4, NPEPL1, NRF1, NTRK2, OR2B2, PNMA2, PPP1R14B, PTPN1, RBKS, REEP4, RREB1, SH3BP5, SOX11, TBC1D30, TFEB, TOX4, WWC2,
ZNF10

Gene set: CPC009 A375 6H-BRD-K19724398-10.0
